Organism: Homo sapiens
Source: Harmonizome dataset LINCS L1000 CMAP Signatures of Differentially Expressed Genes for Small Molecules
Set type: small molecule perturbation
Association: gene-small molecule associations by differential expression of gene following small molecule perturbation
Measurement: gene expression by L1000 assay

Increased expression (47):
RGS1, CEACAM6, SPINT2, HPRT1, LTBP1, FKBP5, RUFY3, HERPUD1, CEBPD, PRR15L, S100P, C5AR1, SULT1C2, LEPR, CD14, LYZ, DNAJB6, PHACTR2, DSP, ZBTB35, EMP1, NRN1, THBS1, DCUN1D4, PDLIM1,
SERPINE1, SNX11, REEP5, VCAN, ZBTB16, NFKBIA, TSC22D3, SGK1, PER1, DIO1, CCNE2, DDIT4, SAMSN1, ZFP36, 1060P11.3, NGRN, CEBPZ, DSE, FPR1, FOSB, RGS2, SAT1

Decreased expression (63):
- APOD (apolipoprotein D)
- BAX (BCL2 associated X, apoptosis regulator)
- BCL11A (BCL11 transcription factor A)
- CADM1 (cell adhesion molecule 1)
- CCL2 (C-C motif chemokine ligand 2)
- CCL20 (C-C motif chemokine ligand 20)
- CLU (clusterin)
- COCH (cochlin)
- COL9A3 (collagen type IX alpha 3 chain)
- CXCL1 (C-X-C motif chemokine ligand 1)
- CXCL6 (C-X-C motif chemokine ligand 6)
- CXCL8 (C-X-C motif chemokine ligand 8)
- DEFB1 (defensin beta 1)
- DPYSL3 (dihydropyrimidinase like 3)
- FABP5 (fatty acid binding protein 5)
- FGFR3 (fibroblast growth factor receptor 3)
- FOSL1 (FOS like 1, AP-1 transcription factor subunit)
- GGH (gamma-glutamyl hydrolase)
- GPM6A (glycoprotein M6A)
- GSTM3 (glutathione S-transferase mu 3)
- IER3 (immediate early response 3)
- IFI16 (interferon gamma inducible protein 16)
- IGFBP3 (insulin like growth factor binding protein 3)
- IGHD (immunoglobulin heavy constant delta)
- IL6 (interleukin 6)
- ITPRID2 (ITPR interacting domain containing 2)
- KIF14 (kinesin family member 14)
- LBH (LBH regulator of Wnt signaling pathway)
- LEF1 (lymphoid enhancer binding factor 1)
- LIF (LIF interleukin 6 family cytokine)
- LYPD1 (LY6/PLAUR domain containing 1)
- MAGEA12 (MAGE family member A12)
- MAGEA3 (MAGE family member A3)
- MAGEA6 (MAGE family member A6)
- MAP1B (microtubule associated protein 1B)
- MEIS1 (Meis homeobox 1)
- MLLT11 (MLLT11 transcription factor 7 cofactor)
- MMP10 (matrix metallopeptidase 10)
- NES (nestin)
- NR0B1 (nuclear receptor subfamily 0 group B member 1)
- OLFM1 (olfactomedin 1)
- OLFM4 (olfactomedin 4)
- PBX1 (PBX homeobox 1)
- PEG10 (paternally expressed 10)
- PHLDA1 (pleckstrin homology like domain family A member 1)
- PLA2G2A (phospholipase A2 group IIA)
- PLAT (plasminogen activator, tissue type)
- PLK2 (polo like kinase 2)
- RBP1 (retinol binding protein 1)
- ROBO1 (roundabout guidance receptor 1)
- RUNX3 (RUNX family transcription factor 3)
- S100A2 (S100 calcium binding protein A2)
- SCGB2A1 (secretoglobin family 2A member 1)
- SLC12A2 (solute carrier family 12 member 2)
- SLC39A6 (solute carrier family 39 member 6)
- SMAD3 (SMAD family member 3)
- STK32B (serine/threonine kinase 32B)
- TCF4 (transcription factor 4)
- TCL1A (TCL1 family AKT coactivator A)
- TNC (tenascin C)
- TRIB2 (tribbles pseudokinase 2)
- TSPAN7 (tetraspanin 7)
- VWA5A (von Willebrand factor A domain containing 5A)

Gene set: BRD-K56515112_6alpha-methyl-11beta-hydroxyprogesterone_A549_6.0_h_10.0_um
